CRCGN009_HEPG2_24H:H20
Homo sapiens, Harmonizome dataset Carcinogenome Chemical Perturbation Carcinogenicity Signatures

tegafur 10.41 um perturbation at 24 h in HEPG2 (Carcinogenome)

Set type: small molecule perturbation
Association: gene-small molecule perturbation associations by differential expression of gene following small molecule perturbation
Measurement: gene expression by L1000 assay

Increased expression (26):
MAP7, UBQLN2, SLC75A1, P4HTM, SNAP25, PLSCR1, HERC6, PRR15L, STIMATE, ADRB2, INPP4B, NOSIP, CLPX, RRS1, LCN2, MAMLD1, TIAM1, RXYLT1, MEST, GARRE1, SMAD3, GPER1, MAPKAPK2, CYB561, PTEN,
IFT22

Decreased expression (28):
IARS2, MAPK13, HLA-DMA, LDHD, DNAJA3, KDM3A, RNF167, HERPUD1, HSD17B11, PCNA, TLCD3A, GOLT1B, RFC2, IDH1, HYOU1, DERA, TXNRD1, FBXL12, EDEM1, FASTKD5, GNAS, TXNDC9, TCTN1, STK25, SCAND1,
AURKB, CD320, RNF25
